Organism: Rattus norvegicus
Source: Enrichr library DrugMatrix
Set type: genes differentially expressed in rat or human cells and tissues after a compound
Resource: https://ntp.niehs.nih.gov/drugmatrix/

Up-regulated or higher (314):
A2m, Abhd17c, Acaa2, Acox1, Acta2, Adh1c, Agt, Akr1a1, Akr7a3, Alad, Alb, Ang, Ankrd13c, Anxa5, Ap2m1, Ap3m1, Apcs, Araf, Armc10, Asgr1, Atf3, Atp5mc2, Atp5mf, Atp5pb, Atp5po,
Atp6ap2, Atp6v1f, Atraid, Azgp1, Bckdhb, Bri3, Bsg, C10h5orf15, C13h1orf115, C1h11orf58, C1qbp, C1s, C3, C4bpb, Ca3, Calm2, Canx, Casp7, Ccng1, Cd14, Cd302, Cd63, Cdc50a, Cdkn1a, Cdo1,
Ces1c, Cfi, Cfl1, Ciapin1, Cidea, Cisd1, Cisd3, Cldn3, Clic4, Clns1a, Clu, Coa5, Col18a1, Cope, Cox5a, Cox7b, Cr1l, Crem, Cth, Ctsc, Cuta, Cxcl1, Cxcl10, Cxcl11, Cxcl9,
Cycs, Cyp51, Dars1, Ddx50, Degs1, Dnajc3, Dot1l, Dpm2, Dstn, Dynll1, Echdc2, Echs1, Eef1g, Egln3, Ehd1, Eif2s2, Eif3h, Emc10, Emc3, Ephx1, Fam107b, Fam32a, Fam98a, Fbxo7, Fez2,
Fgb, Fh, Fnbp4, Fth1, Gc, Gclm, Gjb1, Grn, Gsr, Gsta2, Gstm1, Gstp1, H1f0, Hcfc1r1, Hmgcr, Hmox1, Hnrnpa1, Hp, Hsd17b6, HSD3B, Hspb8, Ibsp, Irak1, Irf1, Itih3,
Itm2c, Itpa, Jtb, Kansl2, Kdelr1, Kdelr2, Khk, Klc1, Pnp, Kmt2b, Lamp1, Lamtor1, Lcn2, Litaf, LOC100910973, Lypla2, Macroh2a1, Map2k5, Mdh2, Mesd, Mgst1, Micos10, Mpc1, Mrfap1, Mrpl27,
Mrpl28, Mst1, Mtarc2, Mtus1, Ndfip1, Ndrg1, Ndufa3, Ndufaf8, Ndufb10, Ndufb5, Ndufb8, Nedd8, Nek7, Nherf1, Nit1, Nit2, Nme2, Npc2, Nqo1, Nr0b2, Nsdhl, Nsun2, Odc1, Orm1, Oser1,
Ostf1, P4ha2, P4hb, Papss2, Pdcd6ip, Pdlim1, Pdrg1, Pfdn1, Pgam1, Pgk1, Pgrmc1, Phlda3, Pigu, Plaat3, Plekhb2, Plrg1, Pmm2, Pold4, Pole4, Polr2g, Ppp1cc, Ppp2r1b, Ppp6c, Prdx1, Prdx2,
Prps1, Psma1, Psma2, Psma5, Psma6, Psmb2, Psmb3, Psmb4, Psmc5, Psmd2, Psmd5, Psme1, Psme2, Psmg1, Pts, Pttg1ip, Rab11a, Rack1, Rbis, Rbp1, Rbpms2, Retsat, Rexo4, RGD1561181, RGD1565157,
Rheb, Rhog, Rnase4, Rnh1, Rpl10, Rpl10a, Rpl21, Rpl29, Rpl32, Rpl35a, Rps10, Rps15, Rps17, Rps5, Rps6, Rps7-ps20, Rps8, Rpsa, Rraga, Sae1, Sdhd, Sec11a, Sec11c, Sec22b, Selenop,
Sephs2, Serpina3m, Serpina3n, Serping1, Sft2d2, Sgta, Shmt2, Slc25a10, Slc25a20, Slc25a3, Slc3a2, Smad5, Smim7, Smpd1, Snrpel1, Sod1, Sod2, Sparc, Spcs3, Stmp1, Stx4, Sub1, Sult1a1, Sumo3, Swi5,
Tap1, Tars1, Tgoln2, Timcc, Timm23, Tle5, Tmbim6, Tmed10, Tmed2, Tmed9, Tmem128, Tmem134, Tmem222, Tmem223, Tmem254, Tmem256, Tmem50a, Tmem97, Trappc6a, Trir, Tspan31, Tst, Ttc19, Tuba1b, Txndc12,
Ube2l6, Ugt2b15, Uqcrh, Urod, Use1, Uso1, Usp3, Vps25, Vps29, Wfdc2, Ypel3, Ywhag, Zmat2, Zwint

Down-regulated or lower (286):
Rrp7a, Ppp2cb, Cstb, Anp32a, Mrpl43, Ccni, Cpd, Selenof, Perp, Skic8, Myadm, Psmd4, Furin, Map3k12, Banf1, Ssr2, Vdac3, Tfrc, LOC120101643, Mgat3, Adora3, Stat3, Ddx42, Rbm10, Srrm2,
Ddx24, Sorbs2, Mxd4, Hadh, Apoc1, Lrp6, Apoe, Acot9, Nptxr, Ube2e2, Bcap31, Nrep, Acsl4, Serpinb9, Gpnmb, Ccdc86, Dram2, Pgap6, Sert1, Tsc22d2, Lamtor2, Mrps5, Reep6, Psmb10, Wbp2,
Lman1, Psma4, Slc4a4, Pyroxd2, Pon2, Rpl6, Dusp2, Sfpq, Cnot7, Nnt, Hrg, Tacr1, Sptbn1, Alcam, UGT1A6, Ugdh, Mrpl53, Mtx2, Ubl3, Kcna2, Atp2b1, Tardbp, Hmga2, Cdk11bl1, Dnpep,
Trap1, Sdhb, Pkp2, S100b, Hspe1, Cul3, Tpt1, Iars1, Cyp2c22, Rexo2, Uba2, Pdlim5, Cisd2, Cav1, Plcg1, Ube2b, Akt1, Gbe1, Ctsf, Psmb7, Slc40a1, Eif3a, Tbca, Atp6v1c1, Glul,
Nek9, Babam2, Mtch2, Atp5mc3, Hectd1, Klf6, Chd4, Rps19, Cpb2, Tceal8, Txn1, Gpat4, Esd, Inhbe, Nedd4, Lurap1l, Dcakd, Fbxl5, Ube2g2, Nupr1, Sorbs1, Pigr, Ccn2, Myh9, Psmc1,
Zfp36l1, Sox4, Msrb1, Pacc1, Prph, Ebpl, Enpp3, Hspa5, Acta1, Dus1l, Havcr1, Serpina10, Gabarap, Tceal9, Prkci, Mrpl45, Mtdh, Rnf10, Ube2j2, Mpp1, Csde1, Adam15, Adtrp, Magt1, Aopep,
Stt3b, Kmt5a, Mmp2, Spp2, Cib1, Aldh16a1, Rps20, Rnls, Ctsl, Srsf11, Arf4, Kank1, Bag3, Secisbp2l, Sypl1, Vmp1, Btf3, Mfge8, Vdac2, Tes, Ccnt2, Cyp2c6, Gars1, Clcc1, Rarres2,
Mrps33, Hmgn1, Macir, Snw1, Ptpn21, Marcksl1, Ubr7, Eif4e2, Glod5, Lsr, Cxxc5, RGD1564906, Top1, Tln1, Flna, Trak2, Vps51, Pawr, Cnn2, Selenbp1, Tagln2, Tpm4, Enpp1, Dync1i2, Man2a1,
Rbbp7, Proc, Tsc22d4, Lhpp, Gadd45a, Psmc2, Ddx6, Ldha, Acadl, Rps3a, Lrpap1, Ddi2, Rhoc, Creg1, Lrrc42, Scn4a, Zeb1, Adipor2, Nipsnap3a, Gda, Mrps35, Aifm1, Nf1, Nudt21, Farsb,
Fkbp11, RGD1563521, Comtd1, Kmt5c, Fat1, Plbd2, Prr13, Nlgn2, Cdh1, LOC685548, Cpne3, Palm2akap2, Tsen34, Mgmt, Kpna3, Adss2, Lamp2, Rnf130, Copb2, Smim14, Pecr, Psat1, Rps11, Apoa1, Hnrnpk,
Mif, Pcbp1, Stmn1, Tagln, Mterf4, Aldh3a2, Ptprj, Tspan3, Park7, S100a16, Apoa2, Tjp2, Acadm, Serbp1, Popdc2, Tm4sf4, Ywhah, Tubb4b, Wdfy1, Dusp3, Sf3b2, Hprt1, Dync1li2, Ccdc47, Rpl23,
Med1, Ndufa5, Crb3, Gnb1, Arl6, Wdr1, Baz1b, Ppp3ca, Pabir1, Vps72, Cavin3

Set: NN-Dimethylformamide-65000 uM in DMSO-Rat-Primary rat hepatocytes-1d
